betahistine-4956
Homo sapiens, Harmonizome dataset CMAP Signatures of Differentially Expressed Genes for Small Molecules

Set type: small molecule perturbation
Association: gene-small molecule associations by differential expression of gene following small molecule perturbation
Measurement: gene expression by microarray

Increased expression (100):
CD82, THBD, TECTA, NKTR, NR6A1, EXOSC1, TRIM29, ZNF609, ZNF44, ERG28, PTPN22, CMKLR2, MARK4, DIO2, AIF1, JRK, TLR5, AKR1B1, BTF3P11, RAC2, SIM2, CRY2, HUS1, DNAJB12, FAM131A,
OLFML2A, KRT19P2, NOP16, DOCK1, VWA5A, PRB1, HOXB5, SSX3, MS4A1, SPAG4, CLDN16, GGA3, MX1, GSDME, CFAP410, SEL1L, C1QTNF1, GAD2, STX7, RPS4Y1, TENT5C, INPP5J, ZFP36L1, MRPS18C, EDNRB,
HOXB2, MFGE8, ZNF223, ACO2, KCNAB1, SHANK2, ISL1, RHBG, RUNX1T1, OVOL1, PRELP, CSF1, WSCD1, VN1R1, CD6, TMEM144, ARHGEF17, RGL1, VIPR2, GAD1, CRTC1, HGD, NR2E3, IL21, FSCN1,
REM1, PCOTH, NPRL2, SLC9A5, MAFF, SLC7A11, KIR2DS1, IDS, CNOT9, TTC9, CAMSAP1, ALDH7A1, PTGIS, TCP11L1, TBX3, HERC5, ASPN, LILRB3, HPGD, CDKN1C, AHI1, NR2F1, PKNOX2, BBC3, JPH3

Decreased expression (99):
ABHD17A ADCY6 AKIP1 ALG12 ALKBH4 ALPK1 BCAS4 CASD1 CBR1 CFD CHST10 CHST11 CIDEC CLDN15 CLPB CNPY3 CORO1A CWF19L1 CYB5R1 DBNDD1 DHRS7B DVL1 DYRK3 EFNA3 EIF6
ENO2 EOLA1 ERN2 FAAP24 FAM86C1P FBXL6 GBP2 GOLGA8B GRINA GTF2H4 GUCY1B2 HAUS4 HOXC13 HP1BP3 IFI27 IFITM3 IL17RA INCENP IRAK4 KLHL28 KYAT1 LMNB1 MAPK3 MECR MEIS1
MOGS MON1B MRPL58 NAB2 NABP2 NBAS NEK11 NPIPB15 NPY1R OAS3 PARP16 PC PCYOX1L PIK3R2 PLCD1 PLD3 POLE POMZP3 PUS7L RASSF1 RGS17 RNF123 RPL13P5 RTL8A SCGB2A2
SCPEP1 SERTAD3 SGTA SLC25A22 SLC8B1 SLC9A1 SOWAHC SPSB1 STX1A SYNGR3 TAF15 TEX264 TMEM109 TNFSF13 TPRA1 TRIM25 TSPAN1 VAX2 XYLT2 ZC3H3 ZNF212 ZNF365 ZNF510 ZNF668
